CCL3
Homo sapiens, Harmonizome dataset LINCS L1000 CMAP CRISPR Knockout Consensus Signatures

chemokine (C-C motif) ligand 3. This locus represents a small inducible cytokine. The encoded protein, also known as macrophage inflammatory protein 1 alpha, plays a role in inflammatory responses through binding to the receptors CCR1, CCR4 and CCR5. Polymorphisms at this locus may be associated with both resistance and susceptibility to infection by human immunodeficiency virus type 1.[provided by RefSeq, Sep 2010] (NCBI Entrez Gene Database, 6348)

Link: https://ncbi.nlm.nih.gov/gene/6348
Set type: gene perturbation
Association: gene-gene associations by differential expression of gene A following perturbation of gene B
Measurement: gene expression by L1000 assay

Increased expression (250):
KRT7, S100A8, MAP7, PERP, LTF, PCNA, AMIGO2, INHBA, CXCL5, MICAL2, MVP, IL32, KYNU, DSP, S100A9, HSPA1A, CDKN1A, VAMP8, SLC39A14, RNF128, SERPINB5, CEACAM6, IKBKE, S100A7, MMP1,
CST1, FOSL1, MIR22HG, FN1, UPK1B, CD55, SLC1A1, SIK1, ACKR3, BAMBI, PLCB4, SCD5, F5, TFF1, CXCL9, VEGFC, CCN2, S100A12, SPOCK1, TNFRSF10B, RAB11FIP1, BTG2, S100A11, CCR2, IL1RN,
SLC7A7, COL11A1, VIM, THBS2, LYZ, JAG1, PIP, SCGB2A2, MFAP5, YPEL5, TPD52L1, CSGALNACT1, FNDC3B, SLC31A2, CSTA, PFKP, TAP1, CXCL10, CYP27B1, CCNA2, SIRPA, NEDD9, TNFRSF12A, FABP4, MAF,
CTSS, LYPD3, HSPB8, KRT17, FERMT1, ANXA3, HK2, NEBL, RAB29, TUFT1, VLDLR, HECA, ZMAT3, CCR1, PON3, ALDH2, CSF2RB, BASP1, GLRX, CST4, SPRR1B, ADO, S100P, KLF4, SLC5A6,
PLEK2, PXDC1, SHTN1, ELL2, PSCA, KLF9, LMCD1, KCNJ15, ZNF365, BCL2A1, FBP1, ZBTB38, POSTN, CYP1A2, IL6, TCN1, NAGK, GPX2, HLA-C, TP63, STXBP2, TNFSF10, ADGRE5, NFATC3, SGK1,
MAP1LC3B, OSBPL10, EZR, TNFAIP3, CLTB, CLIC3, KRT18, MAN1C1, GALNT7, OPHN1, CDK14, SOX9, DHDDS, ADAMTS1, ACTA2, SNX7, COL4A1, ACAA1, ATP6V1D, DUSP5, PYGL, CX3CR1, SOX10, NQO2, MYOF,
CTSZ, TUBB2A, GRN, LCK, HLA-F, ELF5, COBL, HOPX, CYP1B1, STAT1, ELF4, APOD, XPO7, SPHK1, ZC3H12A, STX1A, RBMS1, CSRP1, ADAMTS5, CDA, TRIB1, PHACTR2, AGR2, PLIN1, NCALD,
PIK3CD, MYO1E, ENPP1, PPFIBP2, SLC38A1, STX7, HSD17B2, FHL2, IGF2R, MFAP3L, FYB1, KRT81, BBX, BAG3, TOX3, GFPT2, CAPG, CLDN1, MTCL1, CRISP3, CLDN4, NT5DC2, AOX1, HLA-E, GREM1,
TACSTD2, TFF2, PLAU, CXCL2, FHL1, WWC2, DUSP14, CYP26B1, PALLD, MAGEA4, ACSL1, GCH1, OPTN, DIPK1A, ADRB2, SLC46A3, AIM2, TULP4, ISG20, TNIP1, MYO6, RHOB, CCR7, APBA2, GMDS,
PRF1, DAB2, NUAK1, COL9A2, NOX4, CCR5, COMMD3, BCL3, GPRC5A, ASPN, BLNK, NSFL1C, POLDIP2, FCER1A, MBL2, INAVA, KCNK1, RELB, LIPG, DRAM1, GZMB, RFTN1, STK38L, CES3, ENC1

Decreased expression (249):
IGFBP2, LSM5, SST, SIRT3, ALDH1A2, RNF167, SPINK1, SPON1, MDK, MUC16, TSPAN7, CCNF, PLAT, FGG, RNASE1, SSBP2, NBL1, DLK1, NHS, NR2F1, FRZB, LMO2, NID1, PITX3, LYPD1,
HMGB3, CHKB, CDC42EP4, PENK, ANPEP, FKBP5, AGT, MSLN, CFI, LRRC17, MEIS2, TNNT1, PEG10, RAMP1, ADIRF, ST6GAL1, POLE2, SFTPC, FXYD1, CLCA1, WFDC2, MUC4, SCD, AKR7A2, ENPP2,
RPS6KA2, NETO2, NES, METRN, WT1, CHODL, ARID4A, IGFBP5, CRABP2, MYO5C, MAD2L1, REG3A, REG1B, NPTX2, PAEP, AP2A2, SELENOP, KANK2, IFITM1, FASN, REG1A, RTN2, CDH2, DMBT1, VBP1,
NDN, CDC20, COL6A2, MRPL12, VWA1, CYBRD1, PSMD10, PCP4, RBBP8, SPAG16, CTNNAL1, CTSG, ESD, DNASE1L3, NMU, NPY, PDGFD, MED28, GARS1, SLIT2, GREB1, TMT1A, SERPINA1, SLBP, GANAB,
CD81, TCEAL9, RAI2, UGT2B17, FABP1, CP, PTP4A3, CCL20, IFITM2, UGDH, CCNB2, STAB1, G3BP1, SMAD6, AKR7A3, EPHB2, CBS, DACH1, AURKA, DEFA5, TMOD1, PLK1, FGB, OIP5, LDB2,
DMAC2L, PTGER2, LRIG1, DHCR24, CNN3, C4BPA, DEFB1, GET1, OLFML3, GRAMD1C, KLK8, GUCY1B1, MECOM, AHCY, HS2ST1, AGPAT5, OLFM1, SCNN1A, SCG5, CLEC11A, EMX2, UBE2S, LMNB1, DPYD, BCAT2,
EVA1B, COQ2, RAPGEF5, RGS5, NCAM1, HP, ATP5ME, DEPDC1B, HDAC2, PITX2, CETN2, PDE2A, HADHA, DEFA6, TSPAN12, FZD6, GLUL, ZBTB16, SLC2A4RG, SERPINH1, IMPDH2, NUP160, YPEL1, POLR2L, TUBGCP3,
CTR9, RGS4, IDH2, EFNB2, DCK, SYBU, TXNDC9, APOB, U2AF1, QPRT, P4HTM, GSTM3, FGFR3, PID1, USP1, SLC7A11, AP3S1, CHN1, SPRY1, MXRA7, CTDSPL, C14orf132, NFIC, APOBEC3G, METTL5,
CLIC5, SUPV3L1, EXOSC8, LEPR, RUVBL1, CCDC47, NCK1, MSX1, MBOAT7, GLOD4, DBP, PDIA3, POLR2I, TBX2, TMEM97, IFITM3, CFB, HIRA, DNAJC7, PRKAR2B, GPC3, NUCKS1, ALOX5, LSS, LIG1,
COCH, GPM6A, SPON2, PCOLCE, PRKDC, CDKN3, EMC9, RAD51C, LPAR6, ZNF22, ISYNA1, SPC25, KBTBD4, NCAPD3, TFPI, BST2, HNRNPH2, CALML4, SPOP, RPS5, ASRGL1, SUCLG2, LBR, CDC42EP3
